Organism: Homo sapiens
Source: Enrichr library L1000 Kinase and GPCR Perturbations
Set type: genes differentially expressed after knockdown, knockout, mutation or overexpression of the named gene
Resource: https://clue.io/

Up-regulated or higher (300):
SHBG, DNAH7, SIAH1, FAM3A, OR7C2, GALR1, TRAV8-3, GIT2, ROGDI, IL7, TMEM135, GGCX, PCDHGA3, NPC1L1, COPB2, NDUFAB1, TBXA2R, HOXD9, RAD52, AGPAT4, MAP3K20, ALDH1A2, TESPA1, FASN, MN1,
GPR27, PSME2, ACBD4, TIAM2, ARL15, UCKL1, ADAMTS20, RAPSN, OSGEP, CPEB3, MSMB, SIRT5, KIZ, BMI1, FKBP8, QSER1, FHL5, DOT1L, INHA, KLF1, LOC100507164, PLCL2, BANK1, TH, TBX10,
PTPRG, PIN4, RNASEH2B, EXOG, DOK3, THAP3, MASP2, CHRND, HLCS, VENTXP1, ESS2, LDHA, CA1, CSE1L, CTTN, KCNS1, TRIM5, B3GALT5, MYOD1, EPHB2, GFRA3, AURKC, ZNF839, TRPC4, CNR2,
SLC1A3, FCF1, DGKB, CCDC93, RPH3A, SMARCA4, SPEF1, PAIP1, PSG3, IKZF4, RRP15, CFAP410, CCDC40, RBFOX1, MUC1, KRT8, SUPT16H, ANGEL2, CLEC4A, GATA2, HSD3B2, APEX2, RAB28, KRAS, FARS2,
ALOX15B, CCIN, ASMTL-AS1, CBARP, CLEC16A, TREX2, GLRA2, LMAN1L, GPATCH2, TMUB2, CAMK1G, LPAR1, HRC, TMEM267, HOXA3, ZFTA, THRA, FGF6, GIP, PKN2, PUF60, POLR1E, FUT8, OR52A1, AK1,
DPY19L1P1, BCL2L10, CDC42, PRMT8, SRSF8, COL6A3, APOC2, SSNA1, PPP4R3A, BBLN, CYP2D6, CA12, LOXL3, SPTB, GFOD1, PIERCE1, ANKRD26, FARP2, CCT8L2, SCNN1D, BBS7, APAF1, LYRM9, RPL17, CACNA1G,
SFI1, EFNA5, ZNF355P, ELOVL5, MAPKAPK5-AS1, BCL2, BNIP2, TPGS2, LPAR4, WDR48, EPM2A, EBLN2, TRPC5, SHH, SOCS1, KCNV2, WDCP, TTC38, DGKZ, SRGAP3, LRRC37A4P, TLE4, VWA7, PLA2G2D, HTR1B,
RIF1, ADM2, KIF14, CRAT, DRICH1, MYB, CCN6, RSPH6A, ZNRF4, STX18, FAT2, HOXA6, ABCB8, METTL8, CES1P1, BTN2A3P, ADTRP, ATP4A, ATF7IP, ATP2B3, PGLYRP4, EFCAB11, KLRD1, TTC4, HCN2,
NOS1, TCF12, ABCA2, LRRN2, LANCL1, NPM1, NR2C1, GALR2, TP63, LAS1L, ASB8, FAM89B, TLE5, MYL4, MC2R, ARHGEF15, EN2, PITPNM3, KPLCE, HHIPL2, CROCC, CEP112, PRKAA1, VAMP5, TPSG1,
GPX5, DHCR7, AFF3, LRRTM4, SLC6A7, YTHDC1, CAMKK2, ABCA5, MCRS1, ASTN2, GHR, RBMS2, LENEP, NRIP2, ENG, NEU3, ANXA2P1, PPP1R14B, CD58, RGS9, CRYGD, PRY, IL5RA, NT5C, NAP1L1,
DOP1B, GNRH1, KDM8, DESI1, NSFL1C, POLD1, CDK3, TNFSF18, RASGRP2, AANAT, RANBP17, RAB40AL, PHC3, HPCA, ENTPD4, AP5S1, TADA3, TRAF3IP2, SOX21, FDXR, TNFRSF10D, SCN9A, KLRG1, MRPS18C, HSD17B6,
C8A, NAA40, EXOC7, SUSD5, TBX6, RNGTT, LRP8, NPY6RP, LSM4, TTC12, TNFRSF9, DDB1, MYT1, FAM204A, NR1I3, SORCS3, AMPD3, FOXI1, ZNF710, ERICH1, EML3, USP24, BFAR, RPL23AP53, BPHL

Down-regulated or lower (300):
AAMP, ABCD2, ACD, ADAM20, ADAM5, ADCY10, ADORA2B, ADRA1A, ADRA1B, AFAP1, ANKRD36BP2, AP3S2, ARL8B, ARMCX4, ARSB, ARVCF, ASPA, ATF7, ATG4B, ATP13A2, ATP1B3, ATP6V0B, BET1L, BFSP2, BLTP2,
BMP15, BMP6, C1orf216, C6orf47, CA5B, CAPN7, CBL, CCND3, CCNF, CCRL2, CD209, CDK16, CDY1, CETN1, CFAP43, CHRM5, CLCN2, CLDN5, CLTC, CMKLR1, CNNM2, COL4A4, COQ2, COX11, CRBN,
CREB5, CRELD1, CRYBA2, CRYBB2P1, CTSD, CTSV, CUX1, CYTH3, DAG1, DDX27, DGCR2, DKFZP434C153, DLEU1, DLG4, DLX6, DMP1, DOHH, DRC4, DSP, DYRK1B, E2F1, E2F8, EDC3, EEF1A1, EFHD1,
EIF3J, EIF4E2, EIF4EBP2, EPCAM, ERVMER34-1, ESD, EXOSC2, EZH1, F2RL2, FAM106A, FAM171A1, FAM66D, FRS3, FSHR, FZR1, GALNS, GAPDH, GAPDHS, GCNT2, GFM1, GFOD2, GFPT1, GFRA2, GJD2, GK2,
GKN1, GLE1, GNAS, GOSR1, GPKOW, GRIN2B, GTF2E1, HIF1A, HMGN5, HOXC5, HROB, HSD17B4, HSPB6, HTR6, HTR7, IFNA5, IL1RAPL2, IL24, ING1, INPP5K, INSM1, IQSEC2, IST1, ITGB5, ITSN2,
JRK, KALRN, KCNG1, KLF17P1, KRT83, L2HGDH, LILRB5, LINC00312, LOC100507630, LSM14A, MAGEB3, MAGEB4, MAN1A2, MAPK11, MAZ, MINDY2, MRM2, MTDH, MTNR1B, MVP, MYNN, NAGLU, NALF2, NBR1, NF2,
NFE2L2, NOX3, NPTXR, NPY2R, OCM2, OR10H2, OR1A1, OR3A3, OR7A17, OSBPL10, OVOL2, PABPC3, PACC1, PACS1, PAPOLB, PBRM1, PCDHGA1, PCDHGB5, PDCD1LG2, PEA15, PFKFB2, PGM5, PHAF1, PHKG2, PI4K2A,
PIK3C2B, PKD1L1-AS1, PKDREJ, PLAAT2, PLD2, PLP2, PMS2P4, POLR1G, PPARG, PPBPP2, PPP2R5D, PPP4R4, PRKAG1, PRSS50, PSEN2, PSMC5, PSMD5, PTPN12, PTPRR, PYHIN1, RAB27B, RABIF, RAG2, RALGAPA1, RANBP10,
RBM34, RECQL5, RERGL, RETREG2, RFPL1, RGS17, RIPK4, RNF13, RNF41, RNF8, RNFT1, ROS1, RPL10L, RPL32, RPL41, RPL7A, RPL9, RPLP0, RPS10, RPS13, RPS15A, RPS18, RPS23, RPS24, RPS2P45,
RPUSD2, RRBP1, RTF2, SAA3P, SARAF, SCGN, SDHB, SEL1L, SELL, SEPTIN4, SEPTIN7, SH3GLB1, SIRT4, SLC19A2, SLC22A8, SLC37A4, SLC9D1, SMIM2, SOS2, SPAM1, SPRED2, SPRING1, SS18L1, SSX7, STAG2,
STAT3, STK16, TACC1, TAOK2, TBC1D15, TBCE, TBL1Y, TBX5, TCL6, TCP10L, TEX30, TGFBRAP1, THAP11, TIAL1, TJP2, TMEM184C, TMEM50A, TNNI3K, TOLLIP, TPT1, TRIB1, TRIM26, TRIM3, TRPV6, TUBA1C,
TUBA8, TULP2, TUSC2, UFM1, UNC119B, UPK1B, USP1, USP29, USP53, VDR, WAC, WDR26, YEATS2, ZBTB5, ZBTB6, ZC3H14, ZDHHC8BP, ZMPSTE24, ZNF142, ZNF250, ZNF358, ZNF440, ZNF821, ZSWIM1, ZWILCH

Gene list: MRGPRX3 knockdown 96h HEPG2
